Gene set: CPD001 MCF7 6H-betamethasone-10.0
Species: Homo sapiens
Database: Enrichr library LINCS L1000 Chem Pert
Set type: genes differentially expressed after treatment with a drug or compound
Resource: https://clue.io/

Up-regulated or higher (8):
ACTL7A, CA12, CRTC3, CRY2, FAS, H3C11, PKP1, TNFAIP1

Down-regulated or lower (39):
- PWP1 (PWP1 homolog, endonuclein)
- GRM2 (glutamate metabotropic receptor 2)
- HTR2C (5-hydroxytryptamine receptor 2C)
- ARID4B (AT-rich interaction domain 4B)
- CREBZF (CREB/ATF bZIP transcription factor)
- CMAS (cytidine monophosphate N-acetylneuraminic acid synthetase)
- CD7 (CD7 molecule)
- KRIT1 (KRIT1 ankyrin repeat containing)
- CRCT1 (cysteine rich C-terminal 1)
- HTR3A (5-hydroxytryptamine receptor 3A)
- IGFBP1 (insulin like growth factor binding protein 1)
- NR3C1 (nuclear receptor subfamily 3 group C member 1)
- NPEPL1 (aminopeptidase like 1)
- KBTBD2 (kelch repeat and BTB domain containing 2)
- BACE2 (beta-secretase 2)
- PYGL (glycogen phosphorylase L)
- TBX10 (T-box transcription factor 10)
- LSR (lipolysis stimulated lipoprotein receptor)
- CFLAR (CASP8 and FADD like apoptosis regulator)
- MIS18A (MIS18 kinetochore protein A)
- DBR1 (debranching RNA lariats 1)
- AFF1 (ALF transcription elongation factor 1)
- TANC2 (tetratricopeptide repeat, ankyrin repeat and coiled-coil containing 2)
- MOG (myelin oligodendrocyte glycoprotein)
- PPP2R5D (protein phosphatase 2 regulatory subunit B'delta)
- FAM234B (family with sequence similarity 234 member B)
- PATZ1 (POZ/BTB and AT hook containing zinc finger 1)
- GATA4 (GATA binding protein 4)
- P2RY13 (purinergic receptor P2Y13)
- CYP2R1 (cytochrome P450 family 2 subfamily R member 1)
- DDX31 (DEAD-box helicase 31)
- ZNF586 (zinc finger protein 586)
- TNFAIP8 (TNF alpha induced protein 8)
- IL1R1 (interleukin 1 receptor type 1)
- HDC (histidine decarboxylase)
- DLEC1 (DLEC1 cilia and flagella associated protein)
- FCGR2C (Fc gamma receptor IIc (gene/pseudogene))
- RAI14 (retinoic acid induced 14)
- CCHCR1 (coiled-coil alpha-helical rod protein 1)
